Set: CPD001 PC3 24H-chloroxine-10.0
Species: Homo sapiens
Database: Enrichr library LINCS L1000 Chem Pert
Set type: genes differentially expressed after treatment with a drug or compound
Resource: https://clue.io/

Up-regulated or higher (87):
- GRID2 (glutamate ionotropic receptor delta type subunit 2)
- EIF4B (eukaryotic translation initiation factor 4B)
- CCL25 (C-C motif chemokine ligand 25)
- ITGB3 (integrin subunit beta 3)
- ASAH1 (N-acylsphingosine amidohydrolase 1)
- ARL2BP (ARF like GTPase 2 binding protein)
- CCL17 (C-C motif chemokine ligand 17)
- ZNHIT1 (zinc finger HIT-type containing 1)
- CRY2 (cryptochrome circadian regulator 2)
- ARFRP1 (ARF related protein 1)
- XK (X-linked Kx blood group antigen, Kell and VPS13A binding protein)
- ZYX (zyxin)
- EPS8 (EGFR pathway substrate 8, signaling adaptor)
- GYS1 (glycogen synthase 1)
- HEMK1 (HemK methyltransferase 1, mitochondrial release factors N(5)-glutamine)
- CBLL1 (Cbl proto-oncogene like 1)
- MIA2 (MIA SH3 domain ER export factor 2)
- BTF3P11 (basic transcription factor 3 pseudogene 11)
- ADCY2 (adenylate cyclase 2)
- ASRGL1 (asparaginase and isoaspartyl peptidase 1)
- APOE (apolipoprotein E)
- PHKB (phosphorylase kinase regulatory subunit beta)
- ST3GAL6 (ST3 beta-galactoside alpha-2,3-sialyltransferase 6)
- POLR1HASP (POLR1H antisense, pseudogene)
- EDA (ectodysplasin A)
- RARB (retinoic acid receptor beta)
- ZNF93 (zinc finger protein 93)
- MAIP1 (matrix AAA peptidase interacting protein 1)
- ATP1A1 (ATPase Na+/K+ transporting subunit alpha 1)
- CDH3 (cadherin 3)
- ENSA (endosulfine alpha)
- ADRA2A (adrenoceptor alpha 2A)
- NR2F6 (nuclear receptor subfamily 2 group F member 6)
- ZPBP (zona pellucida binding protein)
- KIAA0485
- IL22RA1 (interleukin 22 receptor subunit alpha 1)
- ORC1 (origin recognition complex subunit 1)
- FUBP1 (far upstream element binding protein 1)
- FBXO9 (F-box protein 9)
- SNCA (synuclein alpha)
- GREM2 (gremlin 2, DAN family BMP antagonist)
- ZZEF1 (zinc finger ZZ-type and EF-hand domain containing 1)
- ENTREP3 (endosomal transmembrane epsin interactor 3)
- ZSCAN12 (zinc finger and SCAN domain containing 12)
- SLC27A3 (solute carrier family 27 member 3)
- WASHC3 (WASH complex subunit 3)
- DNAI2 (dynein axonemal intermediate chain 2)
- HK1 (hexokinase 1)
- MNAT1 (MNAT1 component of CDK activating kinase)
- ERAP1 (endoplasmic reticulum aminopeptidase 1)
- PMPCA (peptidase, mitochondrial processing subunit alpha)
- HNRNPH2 (heterogeneous nuclear ribonucleoprotein H2)
- NPBWR2 (neuropeptides B and W receptor 2)
- ZNF839 (zinc finger protein 839)
- CYLD (CYLD lysine 63 deubiquitinase)
- GRM5 (glutamate metabotropic receptor 5)
- DYNC2LI1 (dynein cytoplasmic 2 light intermediate chain 1)
- PMP22 (peripheral myelin protein 22)
- KCNMA1 (potassium calcium-activated channel subfamily M alpha 1)
- ANP32A (acidic nuclear phosphoprotein 32 family member A)
- TRAPPC3 (trafficking protein particle complex subunit 3)
- ZRSR2 (zinc finger CCCH-type, RNA binding motif and serine/arginine rich 2)
- CPED1 (cadherin like and PC-esterase domain containing 1)
- DRD2 (dopamine receptor D2)
- ZSCAN16 (zinc finger and SCAN domain containing 16)
- DNTTIP2 (deoxynucleotidyltransferase terminal interacting protein 2)
- ZP2 (zona pellucida glycoprotein 2)
- ZNF84 (zinc finger protein 84)
- STX1A (syntaxin 1A)
- CLU (clusterin)
- ATP2B1 (ATPase plasma membrane Ca2+ transporting 1)
- ADH5 (alcohol dehydrogenase 5 (class III), chi polypeptide)
- PNLIPRP2 (pancreatic lipase related protein 2 (gene/pseudogene))
- AAK1 (AP2 associated kinase 1)
- ZNF329 (zinc finger protein 329)
- CTSB (cathepsin B)
- CEP68 (centrosomal protein 68)
- GRIK1 (glutamate ionotropic receptor kainate type subunit 1)
- ABI2 (abl interactor 2)
- CDHR1 (cadherin related family member 1)
- PTK2B (protein tyrosine kinase 2 beta)
- DPT (dermatopontin)
- AP3S2 (adaptor related protein complex 3 subunit sigma 2)
- CHIC2 (cysteine rich hydrophobic domain 2)
- ALG12 (ALG12 alpha-1,6-mannosyltransferase)
- ZNRF4 (zinc and ring finger 4)
- C2CD5 (C2 calcium dependent domain containing 5)

Down-regulated or lower (24):
- ESRRA (estrogen related receptor alpha)
- BTD (biotinidase)
- SSTR3 (somatostatin receptor 3)
- AKR1C1 (aldo-keto reductase family 1 member C1)
- TERF2IP (TERF2 interacting protein)
- GATA3 (GATA binding protein 3)
- CTNND1 (catenin delta 1)
- SNAPC3 (small nuclear RNA activating complex polypeptide 3)
- ATP2B2 (ATPase plasma membrane Ca2+ transporting 2)
- EDNRB (endothelin receptor type B)
- CDC14B (cell division cycle 14B)
- CHRNA3 (cholinergic receptor nicotinic alpha 3 subunit)
- NIPSNAP1 (nipsnap homolog 1)
- CLEC16A (C-type lectin domain containing 16A)
- GRN (granulin precursor)
- IL6ST (interleukin 6 cytokine family signal transducer)
- PLSCR2 (phospholipid scramblase 2)
- NR4A3 (nuclear receptor subfamily 4 group A member 3)
- BNIP3 (BCL2 interacting protein 3)
- KNOP1 (lysine rich nucleolar protein 1)
- NCK2 (NCK adaptor protein 2)
- SRC (SRC proto-oncogene, non-receptor tyrosine kinase)
- RNASEH2A (ribonuclease H2 subunit A)
- COL4A3 (collagen type IV alpha 3 chain)
